Organism: Homo sapiens
Source: Harmonizome dataset Tahoe Therapeutics Tahoe 100M Perturbation Atlas
Set type: drug perturbation
Association: gene-drug perturbation associations by differential expression of gene following drug perturbation
Measurement: gene expression by RNA-seq

Increased expression (100):
- HSP90AA1 (heat shock protein 90 alpha family class A member 1)
- HSP90B1 (heat shock protein 90 beta family member 1)
- HSPA1A (heat shock protein family A (Hsp70) member 1A)
- PABPC1 (poly(A) binding protein cytoplasmic 1)
- IGFBP3 (insulin like growth factor binding protein 3)
- RAB7A (RAB7A, member RAS oncogene family)
- ZSWIM6 (zinc finger SWIM-type containing 6)
- HSPA1B (heat shock protein family A (Hsp70) member 1B)
- MYO6 (myosin VI)
- CALR (calreticulin)
- HNRNPC (heterogeneous nuclear ribonucleoprotein C)
- CSNK1A1 (casein kinase 1 alpha 1)
- RBM25 (RNA binding motif protein 25)
- ARIH1 (ariadne RBR E3 ubiquitin protein ligase 1)
- DTNA (dystrobrevin alpha)
- VEGFA (vascular endothelial growth factor A)
- ABL2 (ABL proto-oncogene 2, non-receptor tyrosine kinase)
- P4HA1 (prolyl 4-hydroxylase subunit alpha 1)
- GPBP1 (GC-rich promoter binding protein 1)
- GRB10 (growth factor receptor bound protein 10)
- HSPD1 (heat shock protein family D (Hsp60) member 1)
- CANX (calnexin)
- MAP1B (microtubule associated protein 1B)
- GBE1 (1,4-alpha-glucan branching enzyme 1)
- MCL1 (MCL1 apoptosis regulator, BCL2 family member)
- PPP1R15A (protein phosphatase 1 regulatory subunit 15A)
- UBE2H (ubiquitin conjugating enzyme E2 H)
- PSMD14 (proteasome 26S subunit, non-ATPase 14)
- APLP2 (amyloid beta precursor like protein 2)
- FBXO32 (F-box protein 32)
- EEF2 (eukaryotic translation elongation factor 2)
- TPM3 (tropomyosin 3)
- NDRG1 (N-myc downstream regulated 1)
- MYH9 (myosin heavy chain 9)
- MSN (moesin)
- PCBP2 (poly(rC) binding protein 2)
- RAB11FIP1 (RAB11 family interacting protein 1)
- ABTB2 (ankyrin repeat and BTB domain containing 2)
- GOLGB1 (golgin B1)
- JUN (Jun proto-oncogene, AP-1 transcription factor subunit)
- SAMD4A (sterile alpha motif domain containing 4A)
- SLMAP (sarcolemma associated protein)
- FHIP1A (FHF complex subunit HOOK interacting protein 1A)
- PLEC (plectin)
- FXR1 (FMR1 autosomal homolog 1)
- COPA (coat protein complex I subunit alpha)
- DSPP (dentin sialophosphoprotein)
- EIF2AK2 (eukaryotic translation initiation factor 2 alpha kinase 2)
- KDM2A (lysine demethylase 2A)
- IFI16 (interferon gamma inducible protein 16)
- MX1 (MX dynamin like GTPase 1)
- BAZ1A (bromodomain adjacent to zinc finger domain 1A)
- HSPA9 (heat shock protein family A (Hsp70) member 9)
- PSMD11 (proteasome 26S subunit, non-ATPase 11)
- ERBIN (erbb2 interacting protein)
- DYNC1H1 (dynein cytoplasmic 1 heavy chain 1)
- HNRNPU (heterogeneous nuclear ribonucleoprotein U)
- PARP14 (poly(ADP-ribose) polymerase family member 14)
- MCU (mitochondrial calcium uniporter)
- HNRNPA2B1 (heterogeneous nuclear ribonucleoprotein A2/B1)
- SRP54 (signal recognition particle 54)
- PRRC2C (proline rich coiled-coil 2C)
- BBX (BBX high mobility group box domain containing)
- SH3KBP1 (SH3 domain containing kinase binding protein 1)
- MED13 (mediator complex subunit 13)
- ABHD3 (abhydrolase domain containing 3, phospholipase)
- RB1CC1 (RB1 inducible coiled-coil 1)
- TMF1 (TATA element modulatory factor 1)
- RNF213 (ring finger protein 213)
- MACC1 (MET transcriptional regulator MACC1)
- AKAP13 (A-kinase anchoring protein 13)
- FNBP4 (formin binding protein 4)
- CWF19L2 (CWF19 like cell cycle control factor 2)
- USP53 (ubiquitin specific peptidase 53)
- VEZT (vezatin, adherens junctions transmembrane protein)
- PPARD (peroxisome proliferator activated receptor delta)
- BDP1 (BDP1 general transcription factor IIIB subunit)
- HDGF (heparin binding growth factor)
- ARID4B (AT-rich interaction domain 4B)
- DST (dystonin)
- MACF1 (microtubule actin crosslinking factor 1)
- HUWE1 (HECT, UBA and WWE domain containing E3 ubiquitin protein ligase 1)
- CD109 (CD109 molecule)
- PSME4 (proteasome activator subunit 4)
- DDX60 (DExD/H-box helicase 60)
- ZNF207 (zinc finger protein 207)
- HDAC9 (histone deacetylase 9)
- KIF1B (kinesin family member 1B)
- NUFIP2 (nuclear FMR1 interacting protein 2)
- FBXL20 (F-box and leucine rich repeat protein 20)
- HNRNPA1 (heterogeneous nuclear ribonucleoprotein A1)
- TBC1D15 (TBC1 domain family member 15)
- MICAL3 (microtubule associated monooxygenase, calponin and LIM domain containing 3)
- PTGES3 (prostaglandin E synthase 3)
- ANKHD1 (ankyrin repeat and KH domain containing 1)
- KTN1 (kinectin 1)
- POTEF (POTE ankyrin domain family member F)
- PSMD1 (proteasome 26S subunit, non-ATPase 1)
- EZR (ezrin)
- SUPT6H (SPT6 homolog, histone chaperone and transcription elongation factor)

Decreased expression (100):
- FTL (ferritin light chain)
- GAPDH (glyceraldehyde-3-phosphate dehydrogenase)
- FN1 (fibronectin 1)
- HSPA5 (heat shock protein family A (Hsp70) member 5)
- ASPH (aspartate beta-hydroxylase)
- HSPB1 (heat shock protein family B (small) member 1)
- RPL35A (ribosomal protein L35a)
- TPT1 (tumor protein, translationally-controlled 1)
- SLC38A1 (solute carrier family 38 member 1)
- HSPA8 (heat shock protein family A (Hsp70) member 8)
- NAMPT (nicotinamide phosphoribosyltransferase)
- RPS23 (ribosomal protein S23)
- RPL11 (ribosomal protein L11)
- RACK1 (receptor for activated C kinase 1)
- DCBLD2 (discoidin, CUB and LCCL domain containing 2)
- HSPA6 (heat shock protein family A (Hsp70) member 6)
- KRT18 (keratin 18)
- RPS8 (ribosomal protein S8)
- SCD (stearoyl-CoA desaturase)
- RPS13 (ribosomal protein S13)
- RPLP0 (ribosomal protein lateral stalk subunit P0)
- HSP90AB1 (heat shock protein 90 alpha family class B member 1)
- RPL12 (ribosomal protein L12)
- RPL9 (ribosomal protein L9)
- RPS17 (ribosomal protein S17)
- TM4SF1 (transmembrane 4 L six family member 1)
- FNDC3B (fibronectin type III domain containing 3B)
- TMSB10 (thymosin beta 10)
- SACK1A (scaffolding CK1 anchoring protein A)
- HIF1A (hypoxia inducible factor 1 subunit alpha)
- KRT8 (keratin 8)
- RPL31 (ribosomal protein L31)
- RPS5 (ribosomal protein S5)
- RPS3 (ribosomal protein S3)
- PTMA (prothymosin alpha)
- RPS19 (ribosomal protein S19)
- RPS6 (ribosomal protein S6)
- RPL34 (ribosomal protein L34)
- RPS29 (ribosomal protein S29)
- RPL30 (ribosomal protein L30)
- UBC (ubiquitin C)
- RPS27A (ribosomal protein S27a)
- LAMC2 (laminin subunit gamma 2)
- RPL37A (ribosomal protein L37a)
- DDIT4 (DNA damage inducible transcript 4)
- MSMO1 (methylsterol monooxygenase 1)
- HMGA1 (high mobility group AT-hook 1)
- HSPH1 (heat shock protein family H (Hsp110) member 1)
- RPL37 (ribosomal protein L37)
- ACTG1 (actin gamma 1)
- RPL32 (ribosomal protein L32)
- S100A6 (S100 calcium binding protein A6)
- RPL19 (ribosomal protein L19)
- CAPN2 (calpain 2)
- RPS24 (ribosomal protein S24)
- UBB (ubiquitin B)
- PEG10 (paternally expressed 10)
- RPS27 (ribosomal protein S27)
- ERRFI1 (ERBB receptor feedback inhibitor 1)
- RAD21 (RAD21 cohesin complex component)
- RPL7 (ribosomal protein L7)
- ANXA2 (annexin A2)
- RPL4 (ribosomal protein L4)
- SDC4 (syndecan 4)
- TXNRD1 (thioredoxin reductase 1)
- KRT7 (keratin 7)
- FAM3C (FAM3 metabolism regulating signaling molecule C)
- RPS12 (ribosomal protein S12)
- RPL27 (ribosomal protein L27)
- RPL38 (ribosomal protein L38)
- RPL13A (ribosomal protein L13a)
- DHX15 (DEAH-box helicase 15)
- RPS14 (ribosomal protein S14)
- RPLP1 (ribosomal protein lateral stalk subunit P1)
- NPC2 (NPC intracellular cholesterol transporter 2)
- NRIP1 (nuclear receptor interacting protein 1)
- AREG (amphiregulin)
- MAL2 (mal, T cell differentiation protein 2)
- CD46 (CD46 molecule)
- EREG (epiregulin)
- RPL5 (ribosomal protein L5)
- RPS16 (ribosomal protein S16)
- EIF1 (eukaryotic translation initiation factor 1)
- RPS25 (ribosomal protein S25)
- RPLP2 (ribosomal protein lateral stalk subunit P2)
- TOP2A (DNA topoisomerase II alpha)
- RPL23 (ribosomal protein L23)
- RPS10 (ribosomal protein S10)
- RPL28 (ribosomal protein L28)
- ALCAM (activated leukocyte cell adhesion molecule)
- SLC5A3 (solute carrier family 5 member 3)
- LMO7 (LIM domain 7)
- KRT6A (keratin 6A)
- CRABP2 (cellular retinoic acid binding protein 2)
- TMEM263 (transmembrane protein 263)
- S100A10 (S100 calcium binding protein A10)
- RPS15 (ribosomal protein S15)
- RPS11 (ribosomal protein S11)
- ARHGAP29 (Rho GTPase activating protein 29)
- RPS21 (ribosomal protein S21)

Gene set: Bortezomib_NCI-H2347
Bortezomib perturbation in NCI-H2347 cell line (Tahoe Therapeutics)
